# AZD2858_SW 900

Organism: Homo sapiens
Source: Harmonizome dataset Tahoe Therapeutics Tahoe 100M Perturbation Atlas
Set type: drug perturbation
Association: gene-drug perturbation associations by differential expression of gene following drug perturbation
Measurement: gene expression by RNA-seq

AZD2858 perturbation in SW 900 cell line (Tahoe Therapeutics)

Increased expression (100):
HSP90AA1, GLIS3, SMAD3, FNDC3B, ATP2B1, HIVEP2, SVIL, EXT1, GRB10, HSP90AB1, SEPTIN9, FAT1, MAP3K4, ZSWIM6, NFATC2, RUNX2, TPM3, HSPD1, HSPA1A, TBC1D8, KCNK1, DCBLD2, TIPARP, TMEM156, BICC1,
KLF7, CDH11, PLEC, RPS6KA3, ITGA1, CORO1C, NHS, RAB31, PLCB1, CAMK1D, HSPA8, MGAT5, ABCA1, FLNA, NPAS2, NAMPT, NKAIN3, FXR1, AFF1, ZFYVE16, TNRC6A, WWTR1, GHR, MAP3K9, GPC6,
GNG2, KPNA4, RSAD2, ATP2B4, DNAJB6, EHBP1L1, SEMA3C, PELI1, AHCYL2, PELO, TNFRSF21, FAM219A, ESYT2, EXOC5, IL1R1, RDH10, ETS1, DOCK5, FLRT2, EWSR1, ANKRD28, SGMS2, CSDE1, PSMD1, SPTBN1,
ATOSA, CRIM1, CLIP2, SNX9, LTBP1, NTN4, MYH9, PRKAR1A, DUSP16, RAD23B, PPFIBP1, GPATCH2L, SLIT2, ATP9A, SIPA1L2, CUX1, NEK1, DNAH14, HSPA1B, SPOPL, MAP3K5, MEF2D, SIK3, CCPG1, ATP11A

Decreased expression (100):
- PTMA (prothymosin alpha)
- MT2A (metallothionein 2A)
- GAPDH (glyceraldehyde-3-phosphate dehydrogenase)
- HSP90B1 (heat shock protein 90 beta family member 1)
- HSPA5 (heat shock protein family A (Hsp70) member 5)
- VIM (vimentin)
- TMSB10 (thymosin beta 10)
- CYP1B1 (cytochrome P450 family 1 subfamily B member 1)
- NDRG1 (N-myc downstream regulated 1)
- TPT1 (tumor protein, translationally-controlled 1)
- CXCL8 (C-X-C motif chemokine ligand 8)
- FTL (ferritin light chain)
- HLA-B (major histocompatibility complex, class I, B)
- RPL37A (ribosomal protein L37a)
- IFI27 (interferon alpha inducible protein 27)
- FN1 (fibronectin 1)
- RPS6 (ribosomal protein S6)
- NRG1 (neuregulin 1)
- RPL31 (ribosomal protein L31)
- RPL26 (ribosomal protein L26)
- IER3 (immediate early response 3)
- CANX (calnexin)
- HNRNPH1 (heterogeneous nuclear ribonucleoprotein H1)
- RPS12 (ribosomal protein S12)
- RPS19 (ribosomal protein S19)
- RPS27A (ribosomal protein S27a)
- CALR (calreticulin)
- RPL35A (ribosomal protein L35a)
- RACK1 (receptor for activated C kinase 1)
- S100A6 (S100 calcium binding protein A6)
- RPS8 (ribosomal protein S8)
- B2M (beta-2-microglobulin)
- ACTG1 (actin gamma 1)
- P4HB (prolyl 4-hydroxylase subunit beta)
- RPL9 (ribosomal protein L9)
- ENO2 (enolase 2)
- RPL38 (ribosomal protein L38)
- ATP1B1 (ATPase Na+/K+ transporting subunit beta 1)
- RPS3 (ribosomal protein S3)
- RPS25 (ribosomal protein S25)
- TMSB4X (thymosin beta 4 X-linked)
- WSB1 (WD repeat and SOCS box containing 1)
- NAP1L1 (nucleosome assembly protein 1 like 1)
- RPS29 (ribosomal protein S29)
- RBPJ (recombination signal binding protein for immunoglobulin kappa J region)
- RPL23 (ribosomal protein L23)
- RPL19 (ribosomal protein L19)
- SLC25A37 (solute carrier family 25 member 37)
- RPS24 (ribosomal protein S24)
- RPLP2 (ribosomal protein lateral stalk subunit P2)
- RPLP1 (ribosomal protein lateral stalk subunit P1)
- GNAS (GNAS complex locus)
- RPS21 (ribosomal protein S21)
- ZFP36L1 (ZFP36 like 1 zinc finger CCCH-type)
- RPS16 (ribosomal protein S16)
- GBE1 (1,4-alpha-glucan branching enzyme 1)
- PABPC1 (poly(A) binding protein cytoplasmic 1)
- RPL28 (ribosomal protein L28)
- HMGA1 (high mobility group AT-hook 1)
- GOLGA4 (golgin A4)
- SRRM2 (serine/arginine repetitive matrix 2)
- STC2 (stanniocalcin 2)
- ABL2 (ABL proto-oncogene 2, non-receptor tyrosine kinase)
- ASH1L (ASH1 like histone lysine methyltransferase)
- ARL6IP1 (ARL6 interacting reticulophagy regulator 1)
- RPL34 (ribosomal protein L34)
- RABGEF1 (RAB guanine nucleotide exchange factor 1)
- FBXO11 (F-box protein 11)
- P4HA1 (prolyl 4-hydroxylase subunit alpha 1)
- SCD (stearoyl-CoA desaturase)
- VCL (vinculin)
- RPS27 (ribosomal protein S27)
- CALM2 (calmodulin 2)
- ACBD3 (acyl-CoA binding domain containing 3)
- RPL12 (ribosomal protein L12)
- PGK1 (phosphoglycerate kinase 1)
- PLIN2 (perilipin 2)
- ARID4B (AT-rich interaction domain 4B)
- RPL37 (ribosomal protein L37)
- RPL11 (ribosomal protein L11)
- SYT1 (synaptotagmin 1)
- ENO1 (enolase 1)
- HILPDA (hypoxia inducible lipid droplet associated)
- UQCRB (ubiquinol-cytochrome c reductase binding protein)
- S100A9 (S100 calcium binding protein A9)
- EIF1 (eukaryotic translation initiation factor 1)
- TM4SF1 (transmembrane 4 L six family member 1)
- BPTF (bromodomain PHD finger transcription factor)
- SLC38A2 (solute carrier family 38 member 2)
- OGA (O-GlcNAcase)
- RPS23 (ribosomal protein S23)
- TMEM263 (transmembrane protein 263)
- LRRFIP1 (LRR binding FLII interacting protein 1)
- HLA-A (major histocompatibility complex, class I, A)
- CALM1 (calmodulin 1)
- TMEM165 (transmembrane protein 165)
- SERPINE2 (serpin family E member 2)
- ITGA2 (integrin subunit alpha 2)
- CENPF (centromere protein F)
- KCNMA1 (potassium calcium-activated channel subfamily M alpha 1)
